# GSE202434,GSE202438 4 V 1 TALAZOPARIB HUMAN

Organism: Homo sapiens
Source: Enrichr library RummaGEO DrugPerturbations 2025
Set type: genes differentially expressed after treatment with a drug or compound
Resource: https://rummageo.com/

Up-regulated or higher (701):
DNMT3A, PAX2, C8orf88, SEMA3C, CFLAR, CDKN2AIP, HOXC8, ARHGAP26, ZNF239, SEC14L1, SLC25A43, GUCY1A2, PRKAG2, MLLT10, TRIM21, PLAU, ECH1, SMIM14, SPRY1, YWHAQ, ZBED5, FOXL2NB, IFFO2, IRAK2, GPR180,
SNX9, NBPF26, OCRL, PIGN, RAD17, PTPRJ, ZNF76, EPB41L4B, MCM8, CD9, ZDHHC14, C1orf52, SMAD3, BTN2A1, DGKD, AXL, EID2, OTUB2, DNMBP, ZNF846, TRPS1, VPS13B, TGIF1, ABR, ACHE,
HYCC1, MAP1B, IDH2, ATG16L2, LTBP1, MYADM, F2R, TAFAZZIN, SSX2IP, FGF1, TRIB2, LACTB, NKAP, ZNF229, GALNT1, KCNE2, ZNF569, CLMN, ZNF550, CPEB4, DYNLT2B, KCNMA1, FAM184A, STAC, TPCN1,
MMD, PARP6, MPZ, NEK9, DZIP3, RET, MLF1, TCEAL4, GDE1, EEPD1, DUSP12, ASRGL1, LAMP2, ACOT12, SLC35F5, OSTM1, MRPS5, STEEP1, PRKACB, PLA2R1, FOXA2, ZNF514, ZNF260, EMP3, MSRB3,
CREB3L4, RAP2C, ARMC9, SERPINE1, CHPT1, CACNA1G, CELSR3, ESYT2, RNF146, IL18BP, S100A6, TMBIM4, B3GNT7, SPRY4, F2RL1, MED29, ERRFI1, KSR1, SYNJ2, TSPAN3, PDE6D, UGGT1, PTP4A2, SPRY2, PADI2,
TIMM50, TPM2, CLVS2, BTBD1, RGN, RAP2A, SERINC1, ASIC2, ATP10A, SPATS2L, ADGRL2, SLFN13, TGFB3, TOGARAM1, DDX5, DPY19L1, MORF4L2, GOLGA8A, HABP4, HOXB4, HACD1, SSR4, PRAME, MCOLN2, TNFAIP1,
ITGB1, GLCE, POLI, TCF7, CEP19, LRRC8C, GABRA4, CDCA2, CD99L2, MAGED2, MCTP1, GDF10, STX11, VPS8, ZNF429, PTPRA, ACAA2, CLCN5, THSD7A, TMEM161B, PON2, DYNC2I1, WSB1, ZNF320, RHPN2,
CDH11, SECISBP2L, BFAR, NAV2, NPIPB3, RASSF3, SLC26A2, RNF130, SOCS6, SLC41A2, ATG4A, DNAAF9, QPRT, LRRCC1, UPF3B, CNIH3, ANXA2, PTCHD3, HPS3, WNT5B, S100PBP, TRAF3, NFKBIA, TUBA1A, ZNF565,
TCEAL1, GLCCI1, C10orf88, FKBP1B, RBFA, ATP6V1E1, USP4, ZNF486, ARL6IP6, ZNF708, ZNF75D, MELK, STOM, RASD2, AAGAB, TMEM128, PLP1, KIF20B, MAGED1, ARSJ, ZNF655, AVL9, HNRNPH2, OCLN, ZNF558,
RECQL, GLT8D1, MOSPD1, CAPNS1, MDH1, LOC102724652, JCAD, FERMT2, NPAS2, XKR7, SUSD5, ZNF572, GNL3, ZNF738, PCMTD2, BIRC2, GMNN, NEK3, FAM50A, TRIM6-TRIM34, PTPRN2, ALS2, TAF12, F8, EID2B,
GNG5, STARD3NL, TTC12, ZBTB5, TMEM26, CUL1, FAM120B, ZNHIT6, LIPG, RNF141, MCTS1, NAP1L4, EML1, PRDM8, NPIPB13, NES, LYRM1, SUMF1, SYNPO, EPHA7, CALCOCO1, SLC66A3, SATB2, EGFLAM, ICAM1,
SLC9A7, NASP, MLPH, SIRT2, SYT9, TRIM5, PSMC3IP, RBMX2, ADGRG6, BFSP1, CXCL1, NAT8, FAM131A, TPM1, MYEF2, FAM13B, RNF181, SOX9, PDE7A, ZNF436, DYRK1B, TTC14, ENC1, CRABP2, FOXL1,
PPP3CA, TCEAL6, SH3BP4, HP1BP3, ZNF217, RIGI, CCN2, RABGEF1, MYL12A, ENOSF1, DMAP1, NRP1, FRMD5, HACD3, ZNF236, TRPV2, AFAP1, PSD3, JAM3, SLC35F3, KDM6A, MYCBP2, DTWD1, IGF2, LACTB2,
TRPA1, HMGB3, HMG20A, EIF3K, KIAA0319L, CALU, MALL, ZNF397, ITGB5, MYSM1, TRAF1, GTF2IRD2B, CDH2, FOXRED1, MACF1, LPIN2, SLC25A37, CDS2, ZNF32, DNAJB6, STAT3, VPS35L, ZUP1, MAPDA, PHETA2,
DNASE1, CKLF, P3H2, TRIM66, GSTK1, ANO6, ASAP2, PPP1R8, SNF8, IGF2BP1, PEAK1, MTM1, SAMD4B, NIPSNAP2, CTBS, ERV3-1, CMC4, ZDHHC6, SMAD7, CADM1, REEP5, BBS4, PSMD8, PAPLN, MVP,
IL17RB, EEIG1, PABIR2, HOXB8, LARP6, RPSA2, MAML3, IPO7, XIAP, BASP1, CA8, OGT, PDHB, WDR27, ZDHHC23, PPIC, GSPT2, NBPF1, TMT1B, NFATC2IP, IL1R1, IFNGR2, PRPS1L1, CRY1, RBM3,
ASCC1, HSD17B11, DKK3, WASF1, PTRH2, KLHL4, PAF1, PARN, HS2ST1, CNRIP1, CABLES1, ROBO1, SPDL1, METTL3, CTPS1, SFTPA2, DDX17, ZNF546, BTNL9, FBXO27, PRSS23, TAF9B, B4GALT6, NCEH1, LIFR,
UBE2Z, RNF103-CHMP3, CLDN10, STX3, CARS1, NUDT11, FAM219B, MITD1, ARRB1, GSN, RBPMS2, DENND5B, SCNN1B, DENND5A, NOTCH2NLR, PCDHGA5, CCDC92, TRNP1, GALK2, LLGL1, SDCBP, GOLGA8B, TSPAN15, KCTD7, PTPRH,
CUX2, CYB5B, ZNF608, TMLHE, ZNF780A, SAMD4A, UTP14A, ERO1B, EIF4G2, SMIM3, SPIN3, BCL10, CDK19, CSF1, CLTA, PSMC4, PKDCC, SOCS2, CLCF1, MAP7D3, TGM2, SUGP2, STBD1, FANCI, AFAP1L2,
ADM, TM4SF1, PERP, IGIP, KCTD9, CCL2, ACVR1, VAMP7, ERMARD, PTCD3, RHEB, SYNM, DKK1, SERPINA3, C5orf15, MITF, SLC38A1, RP9, VMP1, ADPRHL1, RAP1B, BIRC7, ERMAP, ARHGAP24, ARSK,
SCML1, ZNF529, SH3BGRL, NCAPG, LXN, KLHL27, SLC4A7, NARS1, ATP8B2, GALNT11, GNE, VCL, ZNF43, PABPC1L, TBC1D12, ZNF532, KLHL24, TRPM7, RTL8B, PIGV, ZNF780B, IMPA1, EOLA2, DRD1, FBXO10,
CALCOCO2, ZNF875, RAB11A, RNF213, SVIL, REXO5, RGS17, CORO6, PRKAA2, PANX1, ZNF829, LIF, ATM, C3orf52, LRRC40, BPGM, STIM1, RNF207, COL5A2, TDRD7, WDR44, ATP1B1, SUPT5H, PDE5A, EFHC1,
CCL5, ZNF302, PBX3, FHL2, PRR13, RAB39A, HIVEP2, ATG16L1, CNDP2, C6orf89, TGFB2, ARL4C, HSD17B4, A4GNT, SNX14, ZNF587, CCNL2, RSRP1, CREBZF, UQCC1, FAM228B, C1QTNF3, CPQ, ZNF365, IFITM2,
SLC25A14, CDCA7, TBC1D8, DIRAS1, PLAC8, NUP98, ZNF354A, EPB41L2, LETMD1, TBC1D20, VSTM1, WWTR1, IRF1, CCDC9B, TBC1D3G, RBM5, ZNF570, NR2C1, RBM24, RFLNB, HOXB3, ZNF331, MAD2L1BP, RASL11A, UXS1,
CCNL1, KRR1, NBPF12, SIRAL1, KAT2B, PRTG, SEZ6L2, FBXO17, NT5E, S100A4, FAM199X, DHX34, SYNE2, KHDC4, C1GALT1C1, ANXA4, MAP3K5, ZNF117, ANTXR1, CENPVL3, GNB5, RPL17-C18orf32, MAT2A, TRIM65, HJURP,
ZNF195, TFF3, BMERB1, ZSCAN30, LYST, ARHGAP29, RFX5, TM2D1, NBPF10, COL11A1, ITGAM, PGGHG, RAB31, CD164, MYO5A, DECR1, LGALS3, NCAPG2, IMMT, HOXB9, ABCC4, ABCG2, GP6, NOP56, ARPP19,
COL21A1, RBM39, MTMR1, MYPN, BAIAP2L1, SHOX2, RNF135, STAT5B, MICU3, TNS3, ATP8B3, XRCC2, RORA, KLF6, POPDC1, PCDHB13, ATP9B, CYSTM1, ZNF621, EID1, ITGA2, CDK15, TFPI, STXBP5, STYXL1,
VMA21, SYPL2, MMP2, HOXB6, PIP4K2A, CACNG8, IL13RA1, TBCB, ETS2, UBFD1, MTFR1L, MFSD11, THAP10, DNAH5, SDC4, MAP3K7, MAP3K10, GALNT10, STAU2, TMEM181, CRK, THBS3, NGEF, ECE1, FGFR1,
WBP1L

Down-regulated or lower (1264):
AACS, AARS1, AATF, ABCB6, ABHD17C, ABHD4, ABHD5, ABITRAM, ABRACL, ACKR3, ACO2, ACOD1, ACOT11, ACOT7, ACSL3, ACSS2, ADAM15, ADAMTS1, ADGRF1, ADGRG1, ADGRL1, ADI1, ADIPOR1, ADNP, ADRB2,
AEBP2, AGAP1, AGO2, AGPAT3, AGPAT5, AGPS, AGTRAP, AIFM2, AJUBA, AK1, AK4, ALCAM, ALDH16A1, ALDH18A1, ALDH1L2, ALDH2, ALDH3A2, ALDH9A1, ALDOC, ALG3, ALKBH5, ALPP, AMOTL1, ANKH, ANKRD18B,
ANO1, ANXA1, ANXA7, AP1B1, AP1M2, AP2A1, AP2M1, APBA2, APOBEC3C, APOL3, AQP3, ARAP1, ARCN1, AREG, ARFGAP2, ARFGEF3, ARG2, ARHGAP32, ARHGAP39, ARHGEF10L, ARHGEF4, ARHGEF7, ASB13, ASH2L, ATF7IP,
ATG2A, ATIC, ATP13A2, ATP1A4, ATP1B3, ATP2A2, ATP5F1C, ATP5PB, ATP6V0A1, ATP6V1B1, ATP9A, ATXN2L, AURKA, AURKB, B3GALNT2, B4GALT1, B4GALT3, BABAM1, BABAM2, BAG2, BAG3, BAHD1, BAIAP2, BBS1, BCAT1,
BCAT2, BCL2, BCL7A, BCL9, BDH1, BLCAP, BMS1, BNC1, BRD3, BRD4, BROX, BTN3A1, BZW2, C19orf12, C1D, C1orf115, C6orf132, CABLES2, CACUL1, CALML5, CAMK2N1, CANX, CAPN1, CAPN15, CAPRIN1,
CARD6, CARM1, CARMIL1, CASP1, CAV1, CBR1, CBX8, CC2D1A, CCAR2, CCDC43, CCDC47, CCDC6, CCDC8, CCDC80, CCNA2, CCNB1, CCND1, CCNE1, CCNF, CCNI, CCNK, CCNY, CD24, CD276, CD44,
CD74, CD86, CDC123, CDC16, CDC20, CDC42BPG, CDC42EP3, CDC42EP4, CDC6, CDCA7L, CDH15, CDH6, CDK11B, CDK14, CDK5RAP1, CDK8, CDKAL1, CEACAM5, CEBPZOS, CELF2, CENPA, CENPL, CEP104, CEP170B, CEP78,
CHD3, CHD4, CHD8, CHEK2, CHERP, CHID1, CHMP4B, CHPF, CHRAC1, CHST11, CHST12, CINP, CKAP4, CLCA2, CLCN2, CLDN8, CLN8, CLNS1A, CLPTM1, CLPTM1L, CLSTN1, CLSTN3, CLTC, CLUH, CMBL,
CMIP, CNOT12, COASY, COL12A1, COL4A5, COLGALT1, COMMD7, COMMD9, COPA, COPB1, COPG1, COPS3, COPS4, COQ8A, CORIN, CORO1C, COX10, COX19, CPA4, CPOX, CPTP, CREG1, CRELD1, CRISPLD1, CRLF1,
CRYBG2, CS, CSDE1, CSE1L, CSNK2A2, CT45A10, CT83, CTBP2, CTC1, CTCF, CTDNEP1, CTDSP1, CTDSPL, CTNNB1, CTNND1, CTSC, CUL4A, CWC22, CXCL16, CYB561, CYFIP1, CYP2S1, CYRIB, CYTH3, DAGLB,
DAPP1, DARS2, DAXX, DCAF11, DCAF7, DCBLD2, DDB1, DDIT4, DDOST, DDR1, DDX27, DDX53, DDX54, DDX6, DENND1C, DENR, DERL1, DESI2, DGCR2, DHRS3, DHRS7, DHTKD1, DHX16, DHX38, DHX9,
DIAPH1, DLAT, DLG1, DMRTA2, DNAAF5, DNAJA2, DNAJA4, DNAJB1, DNAJB11, DNAJB4, DNAJC21, DNAJC3, DNM1, DNMT1, DNMT3B, DOCK10, DOLPP1, DPF2, DPH1, DPP9, DROSHA, DSCC1, DSG2, DSPP, DUSP10,
DUSP11, DUSP6, DVL3, E2F8, EBAG9, EBF3, ECI2, EEF2K, EFEMP1, EFNA5, EFNB1, EFNB2, EFTUD2, EGLN3, EHD2, EHD3, EHMT2, EIF2AK2, EIF2AK4, EIF2S3, EIF3L, EIF4EBP2, EIF4G1, ELAC2, ELAVL1,
ELF3, ELFN2, ELMO1, ELOA, ELOF1, ELP3, EMC1, EMC10, EMP1, ENPP5, EP300, EP400, EPAS1, EPCAM, EPHA4, EPHB2, EPHB3, EPHX1, EPRS1, EPS15L1, ERCC6, ERLIN2, ERP44, ERVMER34-1, ESRP1,
ESYT1, ETV4, EVC2, EXOC6B, EXOSC8, EXT1, EXT2, EXTL3, EZR, F11R, F3, FAM107B, FAM120A, FAM20B, FAM50B, FAM86B1, FBLIM1, FBXO21, FBXO25, FBXO3, FBXO45, FERMT1, FGF19, FGFR4, FKBP4,
FLII, FLNB, FLNC, FLOT2, FLRT2, FN1, FOCAD, FOSL2, FOXA1, FOXM1, FOXO1, FOXP4, FOXRED2, FRMD4A, FRRS1, FSD1, FSTL1, FTSJ3, FUCA2, FXR1, FXR2, FXYD5, FZD5, FZR1, GABARAP,
GABRA3, GALM, GALNT2, GANAB, GARIN5A, GATA2, GATA3, GATAD2A, GBGT1, GCAT, GCLC, GCLM, GDA, GDF11, GDI2, GFOD1, GFPT1, GGCX, GID8, GJA1, GLB1, GLB1L2, GLG1, GLTP, GLUL,
GLYAT, GMDS, GMEB2, GMPS, GNA13, GNA15, GNAI3, GNPDA1, GOLGA2, GOLPH3, GOLT1A, GORASP2, GOT2, GPC4, GPD2, GPN1, GPNMB, GPR158, GPX3, GRID1, GRIN2D, GRK2, GRTP1, GSDME, GSK3B,
GSR, GTF2F1, GTF2H4, GTF3C2, GUF1, GYS1, H3C7, HACD2, HACD4, HADHA, HADHB, HASPIN, HCFC1, HDGFL2, HDLBP, HEATR1, HEBP1, HELZ, HERPUD1, HES2, HIC2, HIP1R, HLA-G, HM13, HMCES,
HMGCS1, HNRNPA3, HNRNPM, HNRNPU, HNRNPUL2, HOXA11, HOXC12, HOXD11, HOXD13, HPSE, HS3ST1, HS6ST1, HSD17B12, HSP90AA1, HSP90AB1, HSP90B1, HSPA1A, HSPA2, HSPA5, HSPB8, HSPD1, HSPH1, HYOU1, IARS1, ICMT,
ID1, ID3, IDE, IDH1, IDI1, IFI27, IFI44, IFT172, IFT70A, IGF2BP2, IGSF3, IGSF9, IL18, IL1A, IL1RN, IL20RB, ILF3, ILRUN, INAVA, INCENP, ING1, INPP4B, INSIG1, INTS1, INTS4,
IPO4, IPO9, IRX3, ISG20L2, ITGA6, ITGB4, ITGB6, ITM2B, JAG2, JAGN1, JUP, KANSL1, KARS1, KAT6A, KAT7, KATNB1, KCNK9, KCTD3, KDELR1, KDELR2, KDM1A, KDM2B, KDM5B, KDSR, KHDRBS1,
KHK, KHSRP, KIAA0040, KIAA0930, KIAA1217, KIF18A, KIF1C, KIF20A, KITLG, KLC3, KLK8, KLK9, KMT5A, KPNA2, KPNA3, KYNU, LAMA4, LAMC1, LAMC2, LAMP1, LARS2, LASP1, LAYN, LBR, LCK,
LDLR, LGALS3BP, LGALS9C, LGMN, LLGL1, LMNB1, LMNB2, LMTK2, LMTK3, LNX1, LOC102724428, LPAR1, LPCAT3, LPXN, LRATD2, LRBA, LRIG1, LRP10, LRRC1, LRRC41, LRRC42, LRRC58, LRRC8A, LRRC8D, LRSAM1,
LSR, LY6E, LY6K, LYN, M6PR, MAB21L1, MAGEA10, MAGEA12, MAN2B1, MAP2K2, MAP3K3, MAP7, MAPK13, MAPK14, MAPK8IP1, MAPRE3, MARCHF6, MARK1, MARVELD2, MARVELD3, MAST4, MATK, MBOAT1, MBOAT7, MCCC1,
MCMBP, MDFIC, MEAK7, MED15, MED25, MED30, MEIS2, MEST, METAP1, MFN2, MICALL1, MID1IP1, MINK1, MISP, MIURF, MKRN2, MLKL, MLLT1, MLLT11, MMP14, MMS19, MNT, MON1B, MORC2, MPRIP,
MPZL1, MPZL2, MPZL3, MRPL13, MRPS18B, MRPS2, MRPS30, MRPS31, MRRF, MRS2, MSH6, MSMO1, MSN, MT1X, MTAP, MTHFD1, MTMR2, MTOR, MTPN, MTSS1, MVK, MX1, MYBBP1A, MYC, MYH10,
MYH13, MYH8, MYO10, MYO18B, MYO1B, MYORG, NAA25, NAA50, NAGA, NAPSA, NAT10, NBEAL2, NCAM2, NCAPD2, NCAPG, NDFIP2, NDRG1, NDRG3, NEFH, NEK2, NELFCD, NFS1, NHERF1, NHLRC1, NHSL3,
NIBAN1, NIBAN2, NIPAL1, NIPAL3, NKIRAS2, NLGN4X, NLN, NLRC5, NLRP2B, NMT1, NOL11, NOTCH1, NPIPA8, NR2F2, NRBP1, NRM, NSD3, NUCB1, NUP133, NUP160, NUP214, NUP62, NUP88, NUP93, NXPE3,
OAF, OAS1, OAS2, OAS3, OAT, OGFOD1, OLR1, OPLAH, OSBP, OSBPL3, OSGIN1, OSTF1, OXA1L, P2RY2, P4HA2, PA2G4, PABPC1, PABPC4L, PACC1, PACS1, PACSIN3, PADI6, PALLD, PALM2AKAP2, PAN3,
PANK4, PARP1, PARVA, PBX1, PCBP1, PCBP2, PCCB, PCDH10, PCDH7, PCDHB16, PCDHGB4, PCGF5, PCID2, PCYOX1, PDE4DIP, PDE9A, PDGFA, PDGFC, PDHX, PDIA3, PDIA6, PDLIM1, PDLIM5, PEBP1, PELI3,
PELP1, PER1, PES1, PFKFB3, PFKM, PGM2, PGRMC1, PHF1, PHF13, PHGDH, PHKB, PIAS4, PIK3C2G, PITRM1, PJA1, PKN1, PKP1, PKP2, PLA2G12A, PLA2G15, PLA2G4A, PLAGL2, PLAT, PLCB1, PLCB3,
PLCD1, PLCD3, PLD2, PLEKHA2, PLEKHA3, PLEKHA5, PLEKHA7, PLIN2, PLOD1, PLOD3, PLPBP, PLTP, PLXNA2, PLXNB2, PNKD, PNPLA6, POLA1, POLD1, POLDIP3, POLR2A, POLR3B, POM121C, POMK, PORCN, POU3F4,
POU4F1, PPA1, PPDPF, PPIF, PPIL1, PPP1CB, PPP1R10, PPP1R13L, PPP1R15A, PPP2R1A, PPP2R1B, PPP2R2A, PPP3CA, PPP4R1, PPP4R3C, PRCC, PRDX2, PRDX5, PRKAR1B, PRKCA, PRKCH, PRKCZ, PRKD2, PRKRA, PRMT2IP,
PROM2, PROSER1, PRPF38B, PRPF4, PRPF6, PRPF8, PRPS2, PRPSAP2, PRR12, PRRC2A, PRRG4, PRSS16, PRXL2A, PRXL2B, PSAT1, PSD4, PSMA1, PSMB2, PSMD12, PSMD2, PSMD3, PSME3, PTBP1, PTDSS1, PTER,
PTGES, PTGES2, PTGES3, PTGR1, PTHLH, PTPN1, PTPN13, PTPRA, PTPRF, PUF60, PXDN, PYGL, RAB10, RAB15, RAB1A, RAB35, RAB36, RAB3B, RAB3D, RAB4A, RABEP2, RAC2, RAD23B, RANBP9, RANGAP1,
RAP1GAP, RAP1GAP2, RAP2B, RARG, RAVER1, RBM12, RBM14-RBM4, RBM17, RBM23, RBM47, RCAN3, RCC1, RCC2, RDH11, RETREG1, RETSAT, RFC3, RFC5, RFT1, RGS9BP, RHOBTB2, RHOBTB3, RIN2, RNASE7, RNASEH2A,
RNASEK, RNASEL, RNASET2, RNF10, RNF144B, RNF149, RNF167, RNF26, RNPEP, RPE65, RPN2, RPS6KA1, RPUSD3, RRP1B, RTN3, RTN4IP1, RXRA, RXRB, S1PR5, SAAL1, SACK1D, SAE1, SAFB, SART3, SCAF1,
SCAF4, SCAMP4, SCARB1, SCFD2, SCRIB, SDHA, SEC14L3, SEC16A, SEC23B, SEC24C, SEC24D, SEC61A1, SEH1L, SELENOI, SEMA5A, SEPHS1, SEPHS2, SERBP1, SERINC2, SERPINB13, SERPINB7, SERPINB8, SERPINE2, SERPINH1, SESTD1,
SETD1B, SF1, SF3A1, SF3A2, SF3B2, SF3B3, SFSWAP, SFXN2, SH3BGRL2, SH3GL3, SH3RF1, SH3YL1, SHMT1, SHPK, SHROOM3, SINHCAF, SKA2, SKIC2, SLAIN2, SLC12A6, SLC12A8, SLC16A1, SLC1A5, SLC20A2, SLC25A15,
SLC29A3, SLC2A1, SLC37A1, SLC38A1, SLC39A8, SLC3A2, SLC41A1, SLC44A1, SLC44A2, SLC48A1, SLC6A11, SLC7A1, SLC7A11, SLC8B1, SLC9A1, SLIT2, SLITRK6, SMARCA4, SMARCA5, SMARCC2, SMARCD2, SMG6, SMG7, SMIM10L1, SMIM29,
SNAI2, SNCA, SND1, SNX17, SNX18, SOAT1, SORD, SOSTDC1, SOX13, SPATC1L, SPEG, SPRYD3, SPTAN1, SPTBN2, SPTY2D1, SQLE, SRC, SREBF1, SRFBP1, SRP68, SRP72, SRXN1, SSR1, SSR3, SSRP1,
ST13, ST3GAL1, STAP2, STARD10, STAU1, STEAP1B, STK24, STT3A, STYK1, SUCLA2, SUMO2, SURF4, SYK, SYMPK, SYT7, SYTL1, TAB3, TAC4, TAF1A, TAF2, TAF4, TAF5L, TANGO6, TAOK3, TBC1D17,
TBX3, TC2N, TCF19, TCHP, TCTN2, TDRP, TEAD3, TECR, TENT4A, TFAP2A, TFAP2C, TFAP4, TFCP2L1, TFDP1, TGFA, TGFBI, THADA, THBD, THBS1, TIMM44, TINAGL1, TLE1, TLN2, TLX3, TM7SF3,
TMBIM1, TMC6, TMED10, TMED2, TMEM102, TMEM125, TMEM144, TMEM168, TMEM184A, TMEM192, TMEM201, TMEM214, TMEM33, TMEM41A, TMEM63A, TMEM69, TMEM71, TMEM92, TMEM98, TMPRSS11E, TMTC3, TNFRSF1A, TNIK, TNK1, TNS1,
TOB2, TOMM20, TOMM34, TOMM70, TOP1MT, TOX4, TP73, TPD52, TPD52L1, TPMT, TPP2, TPRG1L, TPX2, TRA2B, TRAF6, TRIB1, TRIB3, TRIM14, TRIM16, TRIM26, TRIM44, TRIM58, TRIM59, TRIP13, TRPV4,
TSC22D2, TSKU, TSLIG3A, TSLIG3B, TSPAN1, TSPAN14, TSPAN33, TSPAN9, TSR1, TTC38, TTC5, TTC7A, TTLL12, TUBA4A, TUBAL3, TUBGCP3, TUBGCP4, TWIST1, TWNK, TXNIP, TXNL4B, TYRO3, TYW2, UBALD2, UBAP2L,
UBE2G1, UBE2I, UBE2L3, UBE2L6, UBE2V1, UBE3A, UBE4B, UBQLN4, UGT1A6, UNC119B, UNC13D, UPF1, URB2, URI1, USF2, USP14, USP30, USP32, USP42, USP6NL, USP7, USP9X, UTP4, UXT, VANGL1,
VARS1, VCP, VDAC2, VDR, VEPH1, VGLL1, VPS37B, VPS37C, VPS4B, VPS51, VPS52, VWA8, WARS1, WARS2, WASF2, WBP11, WDR37, WDR5, WIPF2, WNT10A, WSB2, WWC1, WWP2, XAB2, XG,
XPO6, XPR1, XRCC6, XXYLT1, YARS1, YARS2, YIPF2, YLPM1, YTHDF1, YWHAB, YWHAZ, ZBTB4, ZBTB45, ZC3H18, ZC3H3, ZC3HAV1, ZDHHC5, ZFHX4, ZFP36L2, ZFP57, ZFP64, ZHX1, ZIC1, ZNF219, ZNF274,
ZNF280B, ZNF324B, ZNF385A, ZNF446, ZNF473, ZNF496, ZNF502, ZNF544, ZNF549, ZNF584, ZNF614, ZNF649, ZNF675, ZNF707

Study: GSE202434, GSE202438
